Entinostat
Homo sapiens, Enrichr library LINCS L1000 Chem Pert Consensus Sigs

Set type: genes differentially expressed after treatment with a drug or compound
Resource: https://maayanlab.cloud/sigcom-lincs/#/Download

Up-regulated or higher (249):
CEMIP2, PRKCA, MYC, ADH1B, TM4SF1, IER5, FYN, OLFML2A, SERPINE2, RGCC, SERPINB9, PLIN2, SOX4, TFPI, SOX11, STOM, TSC22D1, RAP2A, MCAM, PSIP1, NEDD9, GPRC5A, ARL6IP5, HEY1, FZD6,
TLE1, SYBU, PMAIP1, AXL, ALDH3A2, TMSB15A, CRISPLD2, CHRDL1, PRSS23, TMEM100, TGM2, PHLDA2, ANXA6, BTG1, ALCAM, KRT81, CEBPA, IER3, MAOA, CXCL8, GNPTAB, ELK3, PLA2G2A, TIAM1, SCGB2A1,
GNG11, LMCD1, EEF1A2, ADGRE5, PLAT, FN1, TGFBI, AKAP12, CFD, BLVRA, PDLIM3, CYB5A, NT5E, ID1, FABP4, RGS2, COL1A1, HMOX1, F2RL1, LHFPL6, OSBPL10, PHLDA1, PTPRM, MYOF, STMN2,
CXCL1, CCN2, CAV2, OLFM1, TUBB2B, LXN, ADRB2, DPYSL2, KRT7, PNMA2, NDRG3, ABCA8, IL32, MLPH, AKR1C2, KLF10, GPX3, AKR1B10, MALL, AKR1C3, FXYD6, NR2F1, STXBP1, RPS6KA1, IFI6,
GEM, ALDH1A3, GULP1, LAMB1, PDGFRA, STEAP1, CAMK2N1, SEMA3C, ADAM19, RCAN1, RAB31, ARG2, BST2, LOXL2, PLS3, HSPB8, AHR, PRKAR2B, CDKN1A, TBPL1, PFKFB3, EPB41L2, PLPP3, CSGALNACT1, TSPAN13,
FSD1, ACTG2, ABLIM1, MYO1B, TGFA, RGS10, AKR1C1, S100A10, FSTL1, TXNRD1, TMEM14A, CXADR, SLC2A3, ID3, LAPTM4B, GPD1L, OPN3, NDRG1, FABP5, LBH, KRT8, CHST15, IGF2BP3, AQP3, MMD,
KIF5C, IFI44L, CD55, NLGN4X, PMP22, IFIT1, IGFBP3, MLF1, PDGFC, FHL1, PTN, TNNT1, LGALS3BP, ENC1, RBP1, MYO10, ENAH, PFKM, RIMS3, EHBP1, IGFBP6, FERMT2, NELL2, VLDLR, TSPAN7,
IGSF3, REEP1, RBFOX2, MID1, JAG1, FRZB, DHRS7, PLAC8, SAT1, GDF15, JPT1, CHP1, TNFRSF21, ETS2, SYNM, CSRP1, PALLD, ATP1B1, GLRX, SGCE, AREG, ACKR3, SRPX, ADGRG2, RHOB,
DDIT4, IL6, AKR1B1, FBLN1, PEG10, WIF1, ANXA1, SORBS2, FLRT3, CPS1, COLEC12, EFEMP1, TNC, LGALS1, LTA4H, PLS1, TIPARP, CCL20, IGFBP4, TPD52, GLIPR1, LIF, NNMT, ALOX5AP, ABCG2,
LIMCH1, MYH11, GRK5, ADM, KRT18, NFIL3, C3, ISG15, SLC1A1, PLK2, MATN2, MFAP2, DUSP6, PYGL, LIPA, FNBP1L, BASP1, LEPR, SVIL, WWTR1, G0S2, CSRP2, EDNRB, CAV1

Down-regulated or lower (245):
ACAT2, ACYP2, ADI1, ADRM1, AKAP8, AKR7A3, ALDH5A1, ALDH8A1, ALDOA, ANAPC2, ANKRD12, AP1G1, AP5Z1, ARAF, ARFGAP2, ARFGEF2, ARHGAP1, ATF5, ATG14, ATP5PF, ATP6AP1, AURKAIP1, BAP1, BCAM, BHLHE41,
BRCA1, BRD4, BRD8, BRMS1, CCDC28A, CCND2, CDC25A, CDC34, CDK12, CDK2AP1, CDK7, CDKN2C, CENPT, CES2, CETN2, CFB, CHD9, CHPF2, CIZ1, CLDN8, CLPX, CLU, CLUH, COBLL1, COMMD4,
COQ4, COQ8A, CSF2RB, CTSA, CXCL10, CXCL11, CXCL13, CXCL9, DDX21, DDX39A, DERL2, DHCR24, DHDDS, DHRS11, DKC1, DLG5, DLK1, DNAJC2, DNPEP, DPH2, DPP3, DPP8, DUS1L, ECPAS, EIF1AY,
EMC3, EVA1B, FAM193A, FAM3A, FASN, FKBP10, GATM, GHITM, GLUL, GOLGA1, GOLGA8A, GOLGB1, GOLT1B, GPR88, GRN, GUK1, HDGF, HECTD3, HEXA, HLA-DQA1, HPD, ICAM3, IFRD2, IGHMBP2, INSR,
IRAK1, ISCU, IVD, JADE2, KCTD5, KDM5D, KEAP1, KLHDC2, KLHL21, KMT2B, KRT13, KRT5, KRT6A, LANCL2, LIG1, LRRC41, LSG1, LSS, LTF, LYRM2, MAEA, MAGEA3, MAGEA6, MAN2C1, MAPKAPK5,
MAU2, MCM3AP, MCM9, MCOLN1, MEA1, MERTK, MINK1, MLF2, MOK, MRPL11, MRPL9, MRPS35, MUC16, MXD4, MYCBP, NAGPA, NAPA, NCBP3, NCLN, NDUFV1, NGDN, NSDHL, NSMAF, NUP214, OBSL1,
PABPC4, PBLD, PCYT2, PDZK1IP1, PEX11B, PHKG2, PIGG, PILRB, PMF1, POLDIP2, POLE3, POLR3E, POSTN, PPIF, PSMB6, PYCARD, RABEP2, RAD51AP1, RASA4, RBM25, RBM42, RELB, RER1, RETREG2, RNF40,
RPL10, RPS4Y1, RPS6KB2, SETD6, SF3B4, SHCBP1, SLC12A1, SLC25A1, SLC2A10, SLC2A4RG, SLC35B1, SLC35D1, SLC35E1, SLC38A7, SLC4A1, SLC61A1, SLC6A8, SNRNP70, SPAG7, SPRR1B, SPSB3, SRM, STX4, SUMO3, SUPT4H1,
SUV39H1, TAPBP, TARBP2, TAX1BP3, TBC1D10B, TBC1D17, TCERG1, TIMM17B, TKTL1, TMEM134, TMEM147, TMEM208, TMEM258, TMEM259, TNFRSF17, TOGARAM1, TOMM40, TOR1A, TP53, TRAPPC2L, TRIM29, TRMT1, UBFD1, UBXN6, UROD,
UVRAG, WDR45, WDR73, WDR91, WWP2, YIPF3, ZBED1, ZNF107, ZNF136, ZNF266, ZNF273, ZNF304, ZNF350, ZNF43, ZNF432, ZNF512B, ZNF91, ZNF93, ZSWIM8, ZZEF1
